Gene list: LJP006 MCF7 24H-BI-2536-3.33
Species: Homo sapiens
Database: Enrichr library LINCS L1000 Chem Pert
Set type: genes differentially expressed after treatment with a drug or compound
Resource: https://clue.io/

Up-regulated or higher (109):
ADAT1, ADM, AFP, AKAP13, ALDOC, ATF3, BBOX1, BEX1, BNIP3L, BRD4, CALM1, CAST, CCDC92, CD59, CEMIP2, CLEC2B, COL9A3, CPS1, CRISPLD2, CSRP2, CTSB, EPAS1, ETV5, FGFR3, FUCA1,
GADD45A, GLRX, GM2A, GPX1, GSTA4, GSTM3, H1-2, H2AC6, H2BC21, H2BC4, H2BC5, H3C10, HES1, HLA-E, IFI27, IFI6, IGF2R, INSIG1, ITGA6, KDM3A, KIF2C, KPNA6, LAMP1, LDOC1, LGMN,
LMO3, LPIN1, LRP4, LRPAP1, LSS, LUC7L3, MAFB, MAP1LC3B, MAPRE2, MARCKSL1, MKNK2, MME, MT1E, MT1F, MT1G, MT1H, MT1HL1, MT1X, MYCBP2, NDRG1, NDRG4, NEU1, NPC2, NPTX2, NQO1,
PALLD, PCDH9, PDE8B, PDPK1, PEG10, PLPP3, PODXL, PRDX1, PRKAR2B, PRNP, PTN, RAMP1, RARRES1, RNF24, SAT1, SCG5, SERPINA5, SERPINI1, SKAP2, SLC2A3, SNHG14, SPINK2, SPTLC2, STUB1, STX12,
STXBP1, TBX3, TKTL1, TSPAN7, TUBB2A, TUBB2B, VCL, VNN1, WASHC4

Down-regulated or lower (109):
ACSL5 ANK2 AQP3 ASPN ATF1 B3GNT1 C1R CALB1 CAPN1 CCL19 CCNA2 CCND1 CCNE2 CD58 CDCA4 CDK4 CELSR2 CFB CILP COL14A1 CXCL14 DECR1 DEPTOR DPT DTL
ECT2 EIF5A ELOVL6 EML3 ESR1 FBLN1 FGFR2 FHL1 FHL2 FMO3 GALNT12 GALNT7 HOXB7 HPGD ICAM3 IER3 IGF1 IGFBP4 INPP4B KCNS3 KDELR3 KRT18 LMNB1 LOX LOXL1
LPAR1 LRRC17 LTF MBNL1 MCM2 MCM6 MDK MFAP4 MRPL11 MRPS30 MTHFD1 MYB MYL6B MYO5C NIBAN1 NME4 NNT PCBD1 PCOLCE PDGFRL PFDN4 PPARG PRSS23 PYCR1 RAB13
RAB25 RAD51AP1 RFC4 RPL31 RRS1 SCGB1D2 SEC22B SEMA3C SEPHS1 SFRP4 SLC26A2 SLC27A2 SLC2A4RG SLC37A4 SORL1 SPDEF SPR STRA13 SUV39H1 TACSTD2 TCERG1 TFF3 TFPI2 THAP11 TLCD3A
TMEM97 TRIP6 TSPAN6 TSPAN8 TUBB TYMS WFDC2 XBP1 YWHAE
